# Lumateperone (tosylate)_AN3 CA

Organism: Homo sapiens
Source: Harmonizome dataset Tahoe Therapeutics Tahoe 100M Perturbation Atlas
Set type: drug perturbation
Association: gene-drug perturbation associations by differential expression of gene following drug perturbation
Measurement: gene expression by RNA-seq

Lumateperone (tosylate) perturbation in AN3 CA cell line (Tahoe Therapeutics)

Increased expression (100):
PDE4D, FGFR1, EEF1A1, USP9X, NPM1, ZNF608, BTAF1, TOP2B, RPL3, PDE10A, PRELID2, PDK4, TMSB4X, FTH1, OGA, EIF4H, HSPA8, EYA1, QKI, CCNG2, BTBD3, YWHAG, ARHGAP21, PDE4B, ZFAND3,
RPS18, HNRNPH1, SPTBN1, HMGB2, HOXA3, SOD2, PHF3, FGFR2, ANO6, BOC, ARHGEF12, BCOR, SFTPA2, KANK1, ACSL3, PJA2, SPTAN1, GSK3B, PANK3, EIF3H, ARHGAP5, PPP2R2A, SEMA6A, SCAF8, MACF1,
YWHAE, DBN1, PTP4A1, GSE1, SERINC1, MYH9, RAB14, PCDH7, LARS1, IRF2BP2, FAM120B, LOC112694756, PAPOLA, KDM3A, HNRNPDL, EIF4B, DDX39B, ZNF678, PCNX1, DDX3X, CTNNA1, SNRNP200, ADGRA3, KCNE4, DYNC1H1,
PHF21A, RFX3, ARL6IP1, ARID1B, YTHDC1, NGLY1, ENAH, ZZEF1, EPRS1, ARRDC3, CNBP, VWA8, TNIP1, RPS2, CCDC6, TIAM2, CKAP5, TXNRD1, KIF11, MDN1, RPS7, FBXW7, KDM6A, ARL15, SOX6

Decreased expression (100):
CADM2, VIM, PTMA, MGP, PRKG1, RPS6, GAPDH, HSP90AA1, TMSB10, RPL34, B3GALT1, RPS8, RPS23, RPLP2, PABPC1, RPLP1, HMGA1, ACTG1, IMMP2L, PEG10, RPL35A, RPS19, RPL31, SOX4, RPS11,
CENPF, RPS10, HMGB1, S100A9, FTL, RPS14, RPL23, RPS21, RBM25, RPS13, RPL8, RPS25, TPT1, DLG1, RPL37A, CALD1, RPS24, MT2A, COL1A2, NUCKS1, DEK, CBX3, RPL28, KTN1, RPS29,
RPL17-C18orf32, PFN1, P4HB, RPS5, KPNB1, PDIA3, RPS15, SBF2, HSP90B1, MAML2, IGF2, RPL18, PRRC2C, HSPB1, HSPA9, YBX1, RPL5, MED13L, NFIB, RAB7A, CDKAL1, DIAPH3, MEIS2, RPS17, P4HA1,
BRD4, SMARCA4, LOC102724023, MEST, PNISR, RPL32, COXFA4, RPL19, ZFP36L1, TTC3, RPL11, AP3B1, NFIX, DDX56, SLC6A8, RPL9, EGR1, RBPJ, NOP58, PPDPF, SLC38A2, RPS3, RPL12, RPS16, BSG
